Organism: Homo sapiens
Source: Harmonizome dataset LINCS L1000 CMAP Chemical Perturbation Consensus Signatures
Set type: small molecule perturbation
Association: gene-small molecule associations by differential expression of gene following small molecule perturbation
Measurement: gene expression by L1000 assay

Increased expression (1):
LOX

Decreased expression (27):
- POLR2I (RNA polymerase II subunit I)
- COX6B1 (cytochrome c oxidase subunit 6B1)
- TMEM147 (transmembrane protein 147)
- CAPNS1 (calpain small subunit 1)
- LSM14A (LSM14A mRNA processing body assembly factor)
- TBCB (tubulin folding cofactor B)
- MYBPH (myosin binding protein H)
- GPI (glucose-6-phosphate isomerase)
- ZNF146 (zinc finger protein 146)
- RYR1 (ryanodine receptor 1)
- MYH8 (myosin heavy chain 8)
- NKG7 (natural killer cell granule protein 7)
- MYBPC2 (myosin binding protein C2)
- KANSL1L (KAT8 regulatory NSL complex subunit 1 like)
- ACTN2 (actinin alpha 2)
- ACTA1 (actin alpha 1, skeletal muscle)
- TCP11 (t-complex 11)
- RBM42 (RNA binding motif protein 42)
- ANKRD27 (ankyrin repeat domain 27)
- TNNC2 (troponin C2, fast skeletal type)
- LDB3 (LIM domain binding 3)
- MYL11 (myosin light chain 11)
- GPATCH1 (G-patch domain containing 1)
- MYH3 (myosin heavy chain 3)
- LRFN3 (leucine rich repeat and fibronectin type III domain containing 3)
- TTLL5 (tubulin tyrosine ligase like 5)
- CKMT2 (creatine kinase, mitochondrial 2)

Gene list: BRD-K71040278
